Gene list: BRD-K23835343
Species: Homo sapiens
Database: Harmonizome dataset LINCS L1000 CMAP Chemical Perturbation Consensus Signatures
Set type: small molecule perturbation
Association: gene-small molecule associations by differential expression of gene following small molecule perturbation
Measurement: gene expression by L1000 assay

Increased expression (322):
LRPAP1 NUCB2 FDFT1 RUVBL1 TPM1 GPR75 NUP88 RPLP0 RPS29 RPL30 GLRX UBE4A HTATSF1 POP4 PHB1 YWHAB DRICH1 UBE2C VPS26A MRAP UBE2A TOMM34 IL37 MBD1 HLA-DOB
RPL4 POM121L2 IL16 CD19 CSE1L FRMD4B GP2 SLC35B1 CORIN AGMAT PEX7 CTCF PPT1 CD180 PGRMC1 PIP NENF PRAMEF12 PRDX4 CSNK2A2 CD8B PCMT1 ACSL5 TFCP2L1 PROP1
SEMA6D C22orf31 RBPJL SERPINB13 RPS5 BLCAP ADCYAP1R1 TSPYL1 STMN1 TMED10 SMIM14 CEP41 DKK2 HERC3 ELP3 RASGRF1 FGF20 RPLP1 JPT2 UXT HRC ANAPC5 BTF3 C1GALT1C1 TLR2
FCRL2 LAMP2 RPS27 FRMD4A TSPY1 MPPE1 RPL37 ME1 CLN8 ELOVL5 RPS6KA5 PYCR1 EMC7 EBLN2 TRPC2 DCHS2 OR1A1 MAN2B2 STAT4 PIGT ABCA12 DHX8 EXO5 ZMPSTE24 KLHL29
FBXW10B SLC13A3 IRAG2 L3MBTL1 FN3KRP HLA-DQB2 ANK3 TASL HSD17B10 TMCO1 ADGRG2 KIF13B RPS14 SNX29 DPYSL2 CDKL2 EZH1 ARTN PTTG1IP PAPSS1 ELF5 PIWIL2 NAAA RNF125 PDE4C
SLC66A1 PRAMEF11 PREP CST6 ABCA4 SH3TC2 MOB1A DCAF4 GAS8-AS1 LRRC37A3 HACD2 AMPD1 MGAT5 BTBD18 ICAM4 CYTL1 RPL31 ACSM1 HNF1B TOMM20 NSF NPY5R GAGE1 RNF32 HHAT
H2BC5 CBX1 LALBA ADARB2 CFAP70 YTHDC2 PLSCR2 PPIE TMEM62 PDYN RPS25 VDAC2 TBPL1 FAABTP GNAT2 EOLA2-DT SNX19 TNFRSF10B DLX4 CNTN2 PPIEL PDIA6 CHEK2 MMP27 MATN1
ZNF652 SCNN1A TNR PEX3 TOB1 LMAN2 OR3A2 CHRNB4 DIP2A PTGER4 LMO2 HCG9 CLIC5 PACC1 TFPI CCZ1B PROM1 APOD NBR1 PTPN2 POLR2J4 PAX2 SEL1L3 MBL1P DDB2
CNTFR RAB40AL PARD6B PPP2CA RAB40B ARSD CNGB3 HTR2C CCDC30 TCP10L BTN1A1 TMEM109 CLCN2 CST5 OVGP1 CHRM4 NOCT PTPN14 PHC3 DLX6 DYM SLC68A1 RPS4X EDEM2 EFHD1
PAM PLCG2 KHDC4 G3BP1 UGT8 ACSF2 MICA GNGT1 EPN3 RPL23AP32 STON1 CD8A RPS3A ENTPD5 SRPK1 URI1 PTDSS1 GORASP2 NAGA GALE RALGPS2 KCNA2 CYP2J2 SLC46A3 PLLP
MYL12A RPS13 KIF26B SPCS1 NOX3 CLEC10A MRPS30 HMGB3 WWP2 CA5B MCTP2 SKAP1 METTL13 TSG101 ITM2A WIF1 MYH6 IFNA6 UNC5C PPIP5K2 ODAD2 SEH1L CD38 CDC123 PHAF1
TMEM212 NUP43 IL20RA AK5 SPATA6L REPS2 ADAMTS9 MON1B GTF3C3 HSD17B7 TUBA3D SCIN SGPL1 SP2 HCP5 RACK1 TFDP3 BANK1 H2AP CDK7 ZNF160 MCCC1 MYCN HMBOX1 CCR2
KPLCE PLEKHA8P1 CYSLTR1 ZNF536 DNA2 CIITA CD46 HERC2P3 RPS6KA2 EPRS1 ELP6 TMPO PRR4 MYH15 RNASET2 NBR2 PPT2 PSMG2 MAP2K6 F2RL3 FAM149A TNNI3K

Decreased expression (255):
EPHB4, SNRPF, PKIG, VEGFB, DIO2, PLEKHM2, DENND2B, CAMK2N1, FAM53B, PDE8B, ZNF444, CANT1, RALA, MBOAT7, HIRA, ATP5F1D, MYO5A, KDM4B, RASGRP2, PIEZO1, KPTN, ZNF512B, SPHK1, LY6D, ZCCHC2,
IL1RN, EPS15L1, MUC3A, KCTD15, MEX3D, COPS7A, VRK3, RALGDS, AGRN, ARHGAP35, RAB23, RXRA, BTBD2, ACOX2, WHR1, PHB2, COL4A2, SBF1, XYLT1, RHOF, SLC8A2, RHCG, SCAPER, CHRD, ZEB1,
ADGRG3, ARHGAP6, MTTP, RHOB, ARMC9, TCEAL9, NRXN2, TBC1D10B, PPM1E, MARCKSL1, PPCDC, GREM1, GNA12, UAP1L1, KDM5C, OLFM4, DUOX2, MLF2, CAPZB, TLE5, AMD1, ALKBH4, NBPF10, WNT5A, KLK13,
BMP8A, PIP5K1A, BASP1, INTS11, BCL3, PRKCA, WDR82, TM4SF20, NRSN2, COL4A1, MED9, PAFAH1B1, RMND5B, PDS5B, NMB, ENO2, SETMAR, C1orf159, SPHK2, PBXIP1, SIPA1L3, LSM14B, PGM5, FLNA, DGKI,
PIK3R2, MNX1, APOC2, SCAMP5, PEX14, GRK6, EDNRA, TAF6, ATF5, SVIL, PCBP3, SNN, SPRR1B, PRKAR1B, GSTM4, ZFYVE9, SHISAL1, PKP3, NAB2, TMPRSS11D, CERT1, STRN4, EGFL7, PITX1, ASGR1,
FPR2, MINK1, FOXE1, CEP43, DEXI, KCNN2, POR, ZNF134, COL5A1, CDC34, RDH5, GPR162, GATAD2A, IL4R, ZFX, BRWD1, MAP2K2, TYRO3, FURIN, DYRK1A, CACTIN, BICRA, TSHR, LZTR1, MAN2B1,
ADAM22, KAT8, SYCP2, ZNF282, CEBPB, ARMCX4, NXN, ZNF148, NUMA1, OBSL1, IRF2BP1, SNPH, KRT6A, ABHD17A, ACTN1, KIF5C, RNF121, DALRD3, OGFR, XAF1, ZNF692, TREM1, RAB31, GTF3C4, ZBTB48,
PPP2R5E, SOCS1, PTPRK, TRAPPC14, APOBEC1, AKAP13, NADK, PTPRN, FBXO46, ZC3H12A, FASTK, PIP5K1C, TIMP4, RGN, DMTN, ZYX, ARRB2, CAMK4, DTX3, A1CF, APBA2, SYMPK, ELK1, SHFL, HEPH,
ZNF331, APBB3, HIC2, DENND2A, PFN1, NR2F1, SF3B4, ACTR3B, ZNF668, TRPA1, BAIAP3, ADORA1, CNNM3, RAB11FIP3, RSL1D1, CACNA1D, LMOD1, OLIG2, GFI1B, DNAAF5, NSMF, TAOK2, KDM5B, GM2A, SRPK2,
WWOX, SAMD4A, OAT, COA7, NLGN3, GPR137, RRP12, PGCKA1, SLC23A2, CDC45, SV2A, RNF2, PRKAR2A, NINJ1, NUFIP1, KCNJ6, SOX13, SLC30A3, NCS1, CSDC2, S100A12, COL1A2, CAND1, ABCA1, TBX3,
NCKAP1, FBXL2, PARP8, CDC42BPB, ZNF580
